vigabatrin-5415
Homo sapiens, Harmonizome dataset CMAP Signatures of Differentially Expressed Genes for Small Molecules

Set type: small molecule perturbation
Association: gene-small molecule associations by differential expression of gene following small molecule perturbation
Measurement: gene expression by microarray

Increased expression (99):
ABCA7, ADAM8, AGFG1, AP5Z1, APBA2, APOC1, AQP3, ARNT, BAIAP3, BTN2A2, C1orf105, CACNA1D, CAMK2G, CCPG1, CD34, CDC5L, CEACAM6, CHST3, CLCN4, CLCN7, COL11A2, CREBZF, CYP3A5, DIAPH2-AS1, DLC1,
DYM, EFNB3, FDX1, FEZ1, FGFR3, FSTL3, GLIPR1, GRAMD1C, GRM8, HFE, HPX, HTN3, IFIT5, IL1RAP, INHBE, ITIH2, ITPKB, ITPR2, KLHL29, KRT17, LMAN1, LRP12, LRRFIP1, LY6G6C, MAFF,
MBD2, MBD3, MDM2, MIER2, MMP3, MPDZ, MSX2, MTCL2, NBEAL2, NOS1, NR3C1, NRP1, PAPPA, PDE3B, PIDD1, PIK3R1, PLCB3, PLK3, PLK4, POU4F1, PPARA, PRRC2B, PTBP3, PTN, RBBP4,
RPL10L, SERPINA7, SGK2, SIPA1L3, SLC2A1, SLC9A8, SOX30, SPTBN1, TAP2, TAPBP, TBL2, TCF3, TCP10L3, TGFB2, TGFBR1, TP53I11, TPMT, TRAF3IP2, TTF2, UBE2D4, UPP1, USB1, WIZ, ZNF79

Decreased expression (98):
ACTL8, AKR1B10, AKR1C2, APOD, C1orf35, CAMK1, CAMK4, CCDC85C, CCZ1B, CDK3, CLCN2, CLIC2, CORT, CRIP1, CYP4F11, DAPP1, DENND2B, DGAT1, DNAH17, ELOA2, ERN2, ETV6, FKBP10, GADD45G, GCNT2,
GNG7, GSTT4, H2AC15, H4C5, HOXC5, HPN, IFI27, IFI35, INO80D, ITGAL, KIF13B, KLF2, LAIR2, LAMP3, LOC257152, MEFV, MUL1, MYO1F, MYOZ3, NCALD, NDOR1, NEUROD4, NKAIN1, NKX3-2, NPM3,
P3H1, PACS1, PCDHA6, PDE12, PDE6B, PGR, PIK3C2B, PORCN, PRF1, PSD4, PTPRS, REM1, RFNG, RHBDF2, RIN1, S100A9, SAMD9, SERGEF, SIGLEC15, SLC20A2, SLC25A22, SLC47A1, SLIT2, SPTBN5, SRD5A3,
STK16, TAB1, TAF15, TBC1D17, TENT5C, TNS2, TRIM25, TRPC5, TRPV6, TTBK2, TTC4, UNC119, UNC93B1, VEGFC, VGF, VLDLR, WDR62, XYLT2, YIF1B, ZNF10, ZNF428, ZNF639, ZNF862
